Organism: Homo sapiens
Source: Harmonizome dataset LINCS L1000 CMAP Signatures of Differentially Expressed Genes for Small Molecules
Set type: small molecule perturbation
Association: gene-small molecule associations by differential expression of gene following small molecule perturbation
Measurement: gene expression by L1000 assay

Increased expression (20):
1060P11.3, ADIRF, AURKB, BGN, CD40, CHAC1, CORO1A, CX3CR1, ID1, IFI16, LYPD1, MEF2C, MMP2, NR4A2, PLVAP, PTPRK, RGS5, STC1, SULF1, TFAP2A

Decreased expression (10):
- MITF (melanocyte inducing transcription factor)
- PLS1 (plastin 1)
- RAI14 (retinoic acid induced 14)
- HEXIM1 (HEXIM P-TEFb complex subunit 1)
- CLCN3 (Cl-/H+ antiporter 3)
- BST2 (bone marrow stromal cell antigen 2)
- CCDC92 (coiled-coil domain containing 92)
- HOXC6 (homeobox C6)
- TRAM1 (translocation associated membrane protein 1)
- AKR1C3 (aldo-keto reductase family 1 member C3)

Gene set: BRD-K71534238_3-(4-(3-phenoxybenzylamino)phenyl)propanoic acid CT-06_VCAP_6.0_h_10.0_um
